Organism: Homo sapiens
Source: CM4AI KOLF21J CRISPRi Gene Perturbation Atlas, Harmonizome

Up-regulated genes (237):
SEL1L2, LYL1, DNAI7, AQP4, CD80, FCER1G, DEPP1, CDC16, NME8, HRCT1, OLIG3, GARIN6, MRPL38, CCDC158, SYT14, FAM133A, GLUD2, ZNF44, ZAR1L, DDTL, KLK5, IFIT2, BMP2, TMEM45A, NOP2,
CEP55, SCN3B, LTF, ATG4A, C2CD2L, TEKTL1, SLC6A3, CXCL16, EZHIP, FGF7, RHCE, ITIH2, BIRC3, NAP1L4, FHOD3, GEN1, SEZ6L, TMPRSS4, FXYD2, ETV7, DYNLT4, PDILT, ZNF396, MAP4K1, MS4A5,
LOC124902436, PTPN7, CHI3L2, KCNU1, SLC36A2, CBY2, GCSAM, DTNB, C15orf62, ALDOB, KCNC2, DHH, ADAM12, INCA1, PSMA8, GEMIN8, FGF22, PLB1, LCN12, SAA1, IL17F, ALPG, BCL9L, CPED1, CXCL14,
EPHA5, MTBP, BCL2L10, GNG8, B4GALNT1, SLC28A1, TDRD6, FBXO47, FIGLA, DNAJC7, CFAP65, H1-6, TMIGD3, LSP1, DNM3, ST8SIA4, RHOT2, TMEM82, HORMAD1, LRRC66, OR2A1, SERPINE3, PRODH, MPL, BRICD5,
TEX101, WNK4, FZD1, ECE2, GH1, CFI, ERICH4, FAM178B, ZBTB9, MARCOL, SLC2A4RG, PDCD11, BBS5, SERPINA11, PRMT8, VWA5B1, COL15A1, SEPHS1, ZNF267, CHST8, IL7R, INHBA, PARP15, PADI6, PRR4,
ACBD6, INSYN1, CFAP299, DMC1, ATP13A5, YEATS2, VSTM1, SLC9A2, ANKRD65, ABHD1, CGRRF1, ELAVL4, F2RL3, SLC38A3, BTNL9, PRSS51, PITX2, MROH2B, GRK4, MYH15, ATOH1, GPD1, CTSO, FXYD3, SP140,
AKR7L, DENND3, IZUMO4, GOLGA8T, KLB, TMEM225B, FHL3, FOXJ3, TENT5D, SP140L, GRIN1, MRPL53, NHSL2, LYZL1, B3GNT2, LY6S, TMEM278, PTPN22, TSPAN19, FGF8, VTCN1, CNTN2, OR2AT4, KASH5, CARD9,
AGR2, PCSK6, CYTH1, SERGEF, FLI1, MC1R, CNR2, C10orf67, LRRC71, GABRG2, RIMBP2, SLC51B, JAKMIP1, PPP1R3A, IQCC, PTGDS, PCDHB1, CD200R1L, FBXO27, CD47, DRC10, HDC, GARIN1B, VPS37D, TPTE2,
CENATAC, MAEL, ASCL3, NRROS, TGM7, CAPS, RTL5, ART4, SPSB4, PCDHA5, MINDY4B, USP22, SPDYE21, ZNF573, SPINK6, CXCR4, CHST5, STARD5, PAPOLB, PVALB, PCDHAC1, BTBD2, ENTPD3, NKTR, CSF1R,
GRM2, GRXCR2, NPIPA8, SPNS2, HIC1, ALOX5AP, GLYATL1B, HES5, OR9Q1, PCDHB3, PLVAP, CNOT9

Silenced gene: HNRNPR
